Interleukin 1β_rat_insulinoma cell line (Pdx1 overexpression)_GDS4332_ligand:206
Homo sapiens, Enrichr library Ligand Perturbations from GEO

Study: GDS4332
Set type: genes differentially expressed after treatment with a ligand
Resource: http://www.ncbi.nlm.nih.gov/geo/

Up-regulated or higher (310):
ABCG3L4, ABHD17C, ACO2, ACSL4, AKR1A1, ALCAM, ALDOA, AP1S2, ARG1, ARHGAP18, ARHGAP8, ARRDC1, ATP11A, ATP1B1, ATP2A3, ATP5F1A, ATP5F1E, ATP5MC3, ATP5MF, ATP5MK, ATP6V0C, ATP6V0D1, ATP6V0E2, B2M, BACE2,
BEX1, BIRC3, BTG1, CABLES2, CADM1, CALB1, CALR, CAPNS1, CASP4, CCNG1, CCT5, CD1D1, CDS1, CES1F, CFAP144P1, CGRRF1, CHCHD10, CIB1, CKMT1B, CLIC1, CLIC2, CLTRN, COX5B, COX7B, COX7C,
CSTF2T, CTSA, CTSD, CTSL, CXCL1, CXCL10, CXCL11, CXCL16, CXCL2, CYB5A, CYCS, DCAF12, DDC, DHX32, DIO2, DISP2, DPP7, DSTN, DZIP1L, EDF1, EFCAB14, EIF1AX, EMC4, ERAP1, ETFRF1,
EXOC6, EXT2, EZR, FAM120A, FAM151A, FAU, FTH1, FUCA1, GABRA2, GADD45A, GAS5, GBA2, GBP2, GC, GDE1, GGH, GHITM, GLB1L2, GLRX3, GRAMD2B, GRINA, GRN, GUSB, HEXB, HOPX,
HPRT1, HS2ST1, HSPE1, IDH2, IFI27, IGFBP3, IGFBP7, IL13RA1, IL13RA2, IRF1, KHDRBS3, KRT8, LAMB3, LAMP2, LGALS3BP, LMBRD1, LOC100360491, LOC100361467, LOC100362049, LOC100363521, LOC100363783, LOC100911177, LOC100912446, LOC678880, LOC686120,
LOC688637, LOC688869, LRP11, LRP4, LTB, LTBR, LY6E, MANBA, MAPK6, MAPKAPK2, MCCC2, MDH1, MED31, MGST1, MICALL2, MPND, MRPL33, MT1A, MVP, MYCBP2, MYL6, NACA, NDFIP1, NDUFA8, NDUFB2,
NDUFB4, NDUFC1, NDUFS2, NDUFS7, NFKB1, NFKB2, NFKBIA, NMB, NMT1, NPDC1, NT5E, NUP210, ODC1, OST4, OTULINL, OXCT1, PABPC1, PCP4, PDCD10, PDZK1IP1, PFDN5, PGRMC1, PIM2, PLPP1, POMP,
PPIP5K1, PPP6R1, PRKAR2B, PRKCSH, PRKX, PRPS1, PSMA6, PSMA7, PSMB10, PSMB8, PSMB9, PSME1, PSME2, PTPN18, RAB11FIP4, RAMAC, RBM3, RCL1, RCN1, RELT, RET, RGD1304704, RGD1309540, RGD1310352, RGD1310553,
RGD1562079, RGP1, RNASET2, RNF115, RNF14, RPL11, RPL12, RPL13A, RPL17, RPL18A, RPL19, RPL23, RPL26, RPL29, RPL31, RPL32, RPL35, RPL36A, RPL37, RPL4, RPL41, RPL7A, RPLP1, RPS12, RPS15,
RPS15A, RPS17, RPS19, RPS20, RPS21, RPS25, RPS27, RPS27A, RPS28, RPS29, RPS5, RPS6KA6, RPS7, RT1-CE16, RT1-M3-1, RTBDN, S100A10, S100A5, SARAF, SAT1, SCG2, SDC4, SEC11A, SEL1L, SELENOS,
SEMA3C, SEMA4A, SGK1, SLC11A2, SLC25A12, SLC25A4, SLC2A2, SMIM20, SND1, SNHG4, SNRPD2, SOD1, SOD2, SPINT1, SPINT2, SQSTM1, SRI, STAP2, STARD5, STAT3, STING1, STX7, SULT1D1P, TACC2, TAPBP,
TCAF2, TCERG1L, THTPA, TIMM10, TMC4, TMEM147, TMEM45A, TMEM59, TMX1, TNIP1, TP53INP2, TPM4, TPP1, TRAFD1, TRIM5, TRPC6, TSLIG3A, TSLIG3B, TSPAN4, TUSC3, TXN, UBA2, UBA52, UBD, UBE2E3,
UBE2H, UBE2L6, UQCRH, UQCRQ, VDAC2, WARS1, YWHAH, ZCCHC18, ZDHHC2, ZWINT

Down-regulated or lower (290):
GAS6 SET ITM2B MCF2L RAD21 PDE2A NUCB2 PCBD1 TRA2B TTYH2 GAPDH SLC25A1 PPP2R5C KDM2B RACGAP1 FGL2 HNRNPH1 SNRPD3 KLF10 HADH HMGB1P1 MT-ND1 SRRM2 TENM3 TMED2
PSMC2 SETD8-PS1 TMEM132A KLHL7 HSP90AB1 SNAP25 MCM4 LOC683077 TUBA4A RAB3D TUBB PTP4A2 PKM MIF DHX9 NEUROD1 UBL3 ACACA MATR3 TFCP2L1 DCTN3 NNAT MRFAP1 STIP1 CDK2AP1
CYB5R3 RAB1A PBX3 LOC691995 INTS6L KDELR2 APP ETV1 EMB PRC1 CCNA2 SEZ6 ZH16 GPI CCK CDK1 NDRG1 GSTO1 PPIA SCN7A ANP32B KIF20B RRM2 DEPDC1 RPS18
USP33 LOC100910996 UBE2QL1 MARCKSL1 PPP1CC DYNLL1 LOC100912093 NUF2 HNRNPAB ARHGDIG VEGFA NUSAP1 UBE2S HMGB2 FUS PCBP2 MT-ND2 RPRML VGF INS2 SNCB CALM1 ACLY PRNP TMEM130
CORO1C ATL2 NAP1L5 FAM111A EIF4G2 TUBB4B ZFP367 SMIM24 GCNT2 MID1IP1 ACTB CHDH ATP1A1 OPN3 CDK8 CSRP2 PDAP1 HMGN2 ALDOB CAMK2B RGD1560108 PKLR CHGA LOC501091 ARHGAP11A
CCND2 AKR1C19 MCM6 MLXIPL DDX5 DEK ZFR ANAPC5 GPD1 HSPA12A DHFR G0S2 ENTPD3 TAGLN2 NRSN1 SUOX BSG LOC100363005 FABP5 TMEM98 DYNLT1 DPYSL2 DNAAF5 RAMP1 STMN1
SFR1 SORCS2 TCF19 MACROH2A1 CDKN3 PCLAF XBP1 ENO1 RAP1GAP2 MTCH1 PTPRN NONO FTL CST6 NSUN2 KMT5A HNRNPK INS1 NUDT4 SLC25A36 MT-CYB PLCXD3 SELENOT HSP90B1 MT-ND3
RASSF3 CPE SRSF2 TTC3 USP1 FIS1 SUMO2 PDIA2 SLC50A1 TRIO SCG5 TFDP1 NHERF1 PRIM1 NSG1 LOC363306 HSD17B12 CD164 HMGN1 RWDD4 GSTZ1 KPNA2 GLUD1 TOX3 CPNE9
ECE1 EIF4EBP2 CALML4 NCBP1 QDPR VWA5B2 DNAJC6 RPLP0 YWHAQ WNT4 GNAI2 CCDC61 PLK5 PRPH MARK3 RCAN1 CACNA2D1 TM4SF4 ETNK1 PRDX1 ST6GAL1 TSHZ1 XPO1 LDB1 GCG
MKI67 GNB2 ARRDC4 GPRIN1 PTMA RALY MT-CO2 SNRPG EGR1 SERINC1 TXNIP ATP1A2 MERTK NR4A2 ACTG1 ASNS EIF1 ERH PCNA RBBP7 HNF1A RGD1309534 LOC498750 CD81 LRRC73
ARPC1A PTPRN2 NUCLEOLIN RHOA ANKH PEBP1 GNAS RAN DUSP5 TUBA1C EIF5 SEPTIN9 HSP90AA1 EIF4A1 H3-3B DCAF7 TUBB2A AMBP KIT OAZ1 MAPRE2 RESP18 RAP1A HNRNPA0 YWHAB
SLC9D1 TOP2A CALM2 MSMO1 CHGB PCSK1N P4HA1 WDR6 HMGN3 RPA3 PRLR NME3 CTSF DEAF1 TMEM41A
